Organism: Mus musculus
Source: Enrichr library Drug Perturbations from GEO 2014
Set type: genes differentially expressed after treatment with a drug or compound
Resource: http://www.ncbi.nlm.nih.gov/geo/

Up-regulated or higher (101):
Acaa1a Cebpb Rps28 Mdh2 Tradd Hspa9 Ddit3 Mgst3 Sdc4 Pgm2 Npc1 Fam162a Pgam1 Cyc1 Erdr1x Chchd10 Ldha Arl6ip1 Anxa2 Ero1a Sorbs1 Cox5b Slc25a1 Ghitm Bsg
Rpl41 Ndufa5 Mt1 Gng5 Pkm Lss Tle5 Atp5c1-ps Mt2 Retsat D50494 Hsd17b12 Eef1a1 Pcx Uqcrq Gm10221 Ndufb10 Rpl19 Plin2 H2-D1 Pgk1 Uqcrc2 Uck1 Fmc1 Tuba1b
Cidec Atf4 Ctrl Ppa1 Reep6 Itpk1 Gpi1 Eno1b Ndufb7 Atp5f1a Gm14539 Hmox1 Hspd1 Ndufab1 Hadhb Uqcrb Cs Rps3 Rpl13 Ftl1-ps2 Rps27rt Acaa2 Tsku Cbr3 Gm14438
Gsto1 Timm23 Arxes2 Cox6a1 Cavin1 Snrpb Fdps Angptl4 Pdk4 Tpi1 Tgoln1 Acaa1b 161913_R_AT Mrap Atp5f1d Lonp1 H2-K2 Gpd1 Qdpr Actb Rpl7a Aco2 AV266785 Aldoa Sf3a2
Rpl37rt

Down-regulated or lower (138):
Acly, Adipoq, Agt, Ahnak, AI837905, AI841270, Angptl2, Anxa8, Aoc3, Apoc1, Arf1, Atg12, B2m, Bgn, C3, C4a, Calm2, Cav1, Cd151, Cd63, Cdo1, Cebpa, Ces1d, Chd4, Clic4,
Cnbp, Col1a1, Col3a1, Col6a1, Cox6c, Cox7a2, Cox7c, Cp, Cst3, Ctsb, Cyp2e1, Dbi, Dynll2, Enpp2, Fasn, Fbln2, Fth1, Fzd4, Gcdh, Glmp, Gm12191, Gm15772, Gm16409, Gnai2, Gnas,
Gpam, Gsn, Gstm1, Gstm5, Gstz1, H2af-ps2, H3c14, Hibadh, Hp, Hsp90ab1, Dap, Ifi27, Ifitm3, Igf1, Itih4, Itm2b, Kdelr1, Lamp1, Laptm4a, Lgals1, Lpl, Ly6a, Ly6c2, Ly6e, Mapk6,
Mid1ip1, Mknk2, Mxd4, Ndufa7, Ndufs3, Nfix, Npc2, Nudt4, Nupr1, Oaz1-ps, Orm2, Pcdhga12, Pdcd4, Pnp, Pnpla2, Pparg, Prdx1, Prdx2, Psma6, Psma7, Psmb1, Psmd1, Ptov1, Rac1, Ralgds,
Rarres2, Reep5, Retn, Rnasek, Romo1, Rpl10, Rpl3, Rpl34, Rpl5, Rpl7, Rplp1, Rps12, Rps15a, Rps18-ps6, Rps23, Rps24, Rps5, Rsrp1, S100a6, Scd2, Selenbp2, Sparc, Sparcl1, Srebf1, Srp14,
Stmp1, Thrsp, Tmem134, Tmem205, Tpt1, Tspan4, Tspo, Tuba1a, Txn1, Ubl5, Ugt1a1, Vcp, Ybx1

Gene list: troglitazone mus musculus gpl81 gds734 chdir
Study: GDS734
